CRCGN016_MCF10A.TP53.M_24H:L14
Homo sapiens, Harmonizome dataset Carcinogenome Chemical Perturbation Carcinogenicity Signatures

1,2,3-trichloropropane 33.43 um perturbation at 24 h in MCF10A.TP53.M (Carcinogenome)

Set type: small molecule perturbation
Association: gene-small molecule perturbation associations by differential expression of gene following small molecule perturbation
Measurement: gene expression by L1000 assay

Increased expression (40):
- AMDHD2 (amidohydrolase domain containing 2)
- EAPP (E2F associated phosphoprotein)
- PSMD2 (proteasome 26S subunit ubiquitin receptor, non-ATPase 2)
- KLHL21 (kelch like family member 21)
- SSBP2 (single stranded DNA binding protein 2)
- GPER1 (G protein-coupled estrogen receptor 1)
- CXCL2 (C-X-C motif chemokine ligand 2)
- ACAA1 (acetyl-CoA acyltransferase 1)
- SRP54 (signal recognition particle 54)
- FAT1 (FAT atypical cadherin 1)
- CIDEB (cell death inducing DFFA like effector b)
- IKZF1 (IKAROS family zinc finger 1)
- SPTSSA (serine palmitoyltransferase small subunit A)
- NFATC3 (nuclear factor of activated T cells 3)
- DOCK2 (dedicator of cytokinesis 2)
- RFNG (RFNG O-fucosylpeptide 3-beta-N-acetylglucosaminyltransferase)
- CORO1A (coronin 1A)
- FN3KRP (fructosamine 3 kinase related protein)
- ZBTB16 (zinc finger and BTB domain containing 16)
- SCFD1 (sec1 family domain containing 1)
- GPATCH8 (G-patch domain containing 8)
- CYP1A1 (cytochrome P450 family 1 subfamily A member 1)
- FLVCR2 (FLVCR choline and putative heme transporter 2)
- HLF (HLF transcription factor, PAR bZIP family member)
- SLC43A1 (solute carrier family 43 member 1)
- SEC23A (SEC23 homolog A, COPII component)
- ARL5A (ARF like GTPase 5A)
- XPC (XPC complex subunit, DNA damage recognition and repair factor)
- BNIP2 (BCL2 interacting protein 2)
- ENO1 (enolase 1)
- TBXA2R (thromboxane A2 receptor)
- SCT (secretin)
- CCL21 (C-C motif chemokine ligand 21)
- MBNL1 (muscleblind like splicing regulator 1)
- TENT5A (terminal nucleotidyltransferase 5A)
- LGR4 (leucine rich repeat containing G protein-coupled receptor 4)
- PDCD10 (programmed cell death 10)
- SATB1 (SATB homeobox 1)
- PER1 (period circadian regulator 1)
- NR1D2 (nuclear receptor subfamily 1 group D member 2)

Decreased expression (39):
TRAPPC3, PCCB, SLC35F2, RNF167, PRPF4, SCYL3, SGK1, HMG20B, PFN1, COL4A1, MSN, NPDC1, RPA3, TIMP1, VIM, UBE3C, NANS, DNAJB6, TMED9, MRPS15, BASP1, IGFBP7, PTK7, WWC1, CLDN16,
IFNGR2, COL4A2, ANXA13, ZNF175, CPT1B, QTRT1, NDUFA7, SDF2L1, DNAJC7, HGSNAT, STK38, GUSB, UPK1A, ZMYM4
